Gene list: bmi1 17452456 medulloblastoma lof human gpl570 gds2724 (part 2 of 3)
Species: Homo sapiens
Database: Enrichr library TF-LOF Expression from GEO
Study: GDS2724
Set type: genes differentially expressed after knockdown, knockout, mutation or overexpression of the named gene
Resource: http://www.ncbi.nlm.nih.gov/geo/

Up-regulated or higher, continued:
DBT DCAF1 DCAF10 DCAF11 DCAF13 DCAF15 DCAF5 DCAF6 DCAF7 DCAF8 DCBLD1 DCBLD2 DCC DCK DCLK1 DCLK2 DCP2 DCPH1 DCTD DCTN2 DCTN4 DCTN5 DCUN1D1 DCUN1D4 DCUN1D5
DDB1 DDI2 DDT DDX1 DDX11 DDX17 DDX18 DDX28 DDX31 DDX3X DDX46 DDX47 DDX49 DDX50 DDX51 DDX55 DDX59 DDX60 DECR1 DEDD DEDD2 DEGS1 DEK DELE1 DENND3
DENND4B DENND5B DENND6A DENR DEPDC1 DEPDC4 DERA DERL1 DERL2 DGAT2 DGCR2 DGCR8 DGKG DGKH DGKZ DGUOK DHCR7 DHFR DHPS DHRS12 DHRS3 DHRS7C DHX16 DHX29 DHX30
DHX32 DHX33 DHX34 DHX35 DHX36 DHX37 DHX40 DHX8 DHX9 DIABLO DIAPH2 DICER1 DIDO1 DIO2 DIP2A DIP2B DIRAS2 DIS3 DIS3L2 DISP2 DIXDC1 DKFZP761C1711 DKK1 DKK3 DLAT
DLD DLEC1 DLEU2 DLEU2L DLG1 DLGAP1-AS2 DLGAP4 DLGAP5 DLL3 DLST DMAC1 DMAC2 DMBT1 DMD DMPK DMRT1 DMWD DMXL1 DMXL2 DNAAF2 DNAAF4 DNAAF9 DNAH1 DNAH11 DNAH14
DNAJA1 DNAJA2 DNAJA4 DNAJB14 DNAJB6 DNAJB9 DNAJC12 DNAJC13 DNAJC14 DNAJC15 DNAJC16 DNAJC17 DNAJC19 DNAJC22 DNAJC24 DNAJC3 DNAJC4 DNAJC5 DNAJC6 DNAJC7 DNAJC8 DNAJC9 DNAL1 DNAL4 DND1
DNER DNM1P46 DNM3 DNMBP DNPEP DNPH1 DOC2B DOCK10 DOCK4 DOCK5 DOCK6 DOCK7 DOCK8 DOK5 DOLK DONSON DOT1L DPAGT1 DPH3 DPH7 DPM1 DPM3 DPP3 DPP9 DPPA2
DPPA4 DPY19L1 DPY19L2P1 DPY19L2P3 DPY19L4 DPYD DPYS DPYSL5 DRAXIN DSC2 DSE DSEL DSG2 DST DSTN DTD2 DTL DTNBP1 DTWD1 DTX2 DTX3L DUSP10 DUSP14 DUSP16 DUSP22
DUSP23 DUSP4 DUSP5P1 DUSP6 DUSP7 DUT DUXAP10 DUXAP9 DVL3 DYNC1H1 DYNC1LI1 DYNC1LI2 DYNC2I1 DYNLRB1 DYNLT1 DYNLT2 DYNLT2B DYNLT3 DYRK2 DZIP1 E2F5 E2F7 EAPP EBAG9 EBF1
EBF2 EBF4 EBI3 EBP EBPL ECE1 ECH1 ECHDC1 ECHS1 ECI2 ECM1 ECPAS ECSIT EDC3 EDEM3 EDF1 EDIL3 EDN1 EDN2 EDN3 EDNRA EDNRB EDRF1 EEF1A1 EEF1A2
EEF1AKMT2 EEF1D EEF1G EEF2K EEFSEC EEIG1 EFCAB14 EFHD1 EFNB2 EFR3A EFTUD2 EGF EGFR EGLN1 EGLN2 EGR1 EGR2 EHBP1 EHD1 EHD4 EHF EHHADH EID1 EID2 EIF1
EIF1AX EIF2A EIF2AK2 EIF2AK3 EIF2S1 EIF2S2 EIF2S3 EIF3B EIF3C EIF3CL EIF3E EIF3G EIF3I EIF3J EIF3K EIF4A1 EIF4A3 EIF4B EIF4E2 EIF4EBP1 EIF4EBP2 EIF4G1 EIF4G2 EIF5 EIF5A
EIPR1 ELAC2 ELAPOR2 ELAVL1 ELF2 ELK4 ELL2 ELMO2 ELOA ELOB ELOVL1 ELOVL5 ELOVL7 EMB EMC1 EMC10 EMC7 EME1 EML2 EML4 EMP1 EMP2 ENAH ENDOD1 ENDOG
ENG ENGASE ENO1 ENO2 ENOSF1 ENOX2 ENPP1 ENPP2 ENPP4 ENSA ENTPD6 ENTREP1 ENY2 EOGT EPAS1 EPB41 EPB41L4A-AS1 EPB41L4B EPB41L5 EPHA2 EPHA3 EPHA4 EPHB1 EPHB2 EPHB4
EPM2AIP1 EPPK1 EPRS1 EPS15 EPS8 EPSTI1 ERAL1 ERAP1 ERAP2 ERBB2 ERBB3 ERBB4 ERCC1 ERCC6L2 ERCC6L2-AS1 ERFE ERG28 ERGIC2 ERI1 ERI3 ERICH1 ERLEC1 ERLIN1 ERLIN2 ERO1A
ERO1B ERP29 ERP44 ESD ESPL1 ESRP1 ESRP2 ESYT1 ESYT2 ETF1 ETFA ETFB ETFRF1 ETNK1 ETS1 ETV1 ETV3 ETV6 EVA1A EVC2 EVL EWSR1 EXOC1 EXOC2 EXOC4
EXOC5 EXOC6 EXOC6B EXOC7 EXOSC2 EXOSC3 EXOSC5 EXOSC6 EXOSC7 EXOSC9 EXT1 EXT2 EXTL2 EXTL3 EYA1 EYA3 EYA4 EZHIP EZR F11R F2R F2RL1 F3 F8 FAABTP
FAAH FAAP20 FAAP24 FABP5 FABP7 FADS1 FADS2 FADS3 FAF2 FAHD1 FAHD2A FAM110A FAM117B FAM120A FAM120B FAM120C FAM124A FAM131A FAM131C FAM133DP FAM161A FAM162A FAM169A FAM171A1 FAM174B
FAM181B FAM193B FAM199X FAM201A FAM204A FAM20B FAM20C FAM217B FAM21D FAM222B FAM229B FAM230B FAM234B FAM238B FAM32A FAM3C FAM53C FAM76A FAM78A FAM86B3P FAM89A FAM9B FANCA FANCF FANCG
FAP FARP1 FARS2 FARSB FASN FASTKD2 FAT1 FAT3 FAT4 FAXDC2 FBL FBLIM1 FBLN1 FBN1 FBN2 FBRSL1 FBXL16 FBXL17 FBXL21P FBXL5 FBXL6 FBXL7 FBXO16 FBXO21 FBXO28
FBXO33 FBXO38 FBXO4 FBXO42 FBXO7 FBXW11 FBXW2 FCF1 FCHSD1 FDCSP FDFT1 FDXACB1 FEM1B FERMT2 FERRY3 FES FGD5-AS1 FGD6 FGF21 FGFBP3 FGFR1 FGFR4 FGFRL1 FHAD1 FHIP2B
FHOD1 FHOD3 FIBP FICD FIGN FIS1 FJX1 FKBP11 FKBP14 FKBP15 FKBP1A FKBP1B FKBP3 FKBP5 FKBP7 FKBP9 FKRP FLI1 FLJ00290 FLJ38717 FLJ42627 FLJ45445 FLNA FLNB FLNC
FLOT2 FLRT3 FLT1 FLT4 FLVCR1 FMC1 FMN1 FMN2 FMNL2 FMNL3 FMR1 FN1 FNBP1L FNBP4 FNDC3A FNDC3B FNDC8 FNIP2 FNTA FOS FOSL1 FOSL2 FOXA1 FOXC2 FOXD1
FOXD2-AS1 FOXF1 FOXK2 FOXM1 FOXN3 FOXP1 FOXP2 FRA10AC1 FRAS1 FRMD4A FRMD8 FSCN1 FSIP1 FST FSTL1 FTCD FTH1 FTL FTX FUBP1 FUNDC2 FURIN FUS FUT5 FUT8
FXR1 FXYD1 FXYD6 FYN FYRD1 FYTTD1 FZD1 FZD5 FZD6 FZD7 FZD8 G0S2 G2E3 G3BP1 G3BP2 G6PC3 GAB2 GABARAP GABARAPL1 GABARAPL2 GABBR1 GABPA GABRB2 GABRB3 GABRE
GAD1 GADD45A GADD45B GAGE12D GAGE12F GAL GAL3ST3 GALC GALK2 GALNT1 GALNT10 GALNT11 GALNT12 GALNT14 GALNT18 GALNT2 GALNT7 GALNT8 GAP43 GAREM1 GART GAS1 GAS2 GAS2L1 GAS2L3
GAS5 GAS6 GAS7 GATA3 GATA4 GATAD1 GATC GATD1 GATD3 GBA1LP GBE1 GBGT1 GCC2 GCLC GCNT1 GCOM1 GCSHP5 GDI2 GEMIN2 GEMIN8 GFM1 GFOD1 GFPT1 GFPT2 GFRA1
GGA1 GGA3 GGCT GGCX GGNBP2 GGT1 GGT2P GH2 GHITM GID8 GIGYF1 GIGYF2 GIMAP5 GIN1 GINM1 GIPC1 GJA5 GJC1 GKAP1 GLA GLB1L2 GLDC GLE1 GLG1 GLI2
GLIPR1 GLIS1 GLMP GLRB GLRX GLRX2 GLRX3 GLS GLUL GLYCTK GLYR1 GMCL1 GMDS GMEB2 GMFB GMNN GMPR2 GNA12 GNA13 GNAI1 GNAI3 GNAQ GNAS GNAS-AS1 GNB1
GNB2 GNB3 GNB4 GNB5 GNG10 GNG11 GNG2 GNG5 GNG7 GNL1 GNL3 GNMT GNPDA1 GNPNAT1 GNS GOLGA2 GOLGA3 GOLGA5 GOLGA7 GOLGA8A GOLGB1 GOLIM4 GOLM1 GOLT1B GON7
GOPC GORASP1 GORASP2 GOSR1 GPA33 GPAA1 GPAT3 GPAT4 GPATCH1 GPATCH2 GPATCH2L GPBP1 GPC1 GPC3 GPC4 GPC6 GPD1L GPD2 GPHRA GPHRB GPI GPIHBP1 GPN2 GPR107 GPR137
GPR157 GPR158 GPR161 GPR162 GPR27 GPR37 GPR39 GPR63 GPR68 GPRASP2 GPRC5A GPT GPT2 GPX3 GPX4 GPX7 GPX8 GRAMD1A GRAMD1C GRAMD2A GRAPL GRB10 GRB14 GREM1 GRHPR
GRIA2 GRIA3 GRIN1 GRIN2A GRINA GRIP1 GRK5 GRM2 GRM8 GRN GRPEL2 GRSF1 GSK3B GSKIP GSN GSPT1 GSPT2 GSR GSTK1 GSTM1 GSTM2 GSTO1 GSTP1 GSTT1 GSTZ1
GTF2A1 GTF2A2 GTF2B GTF2E1 GTF2F1 GTF2H1 GTF2H2 GTF2H2B GTF2H5 GTF2I GTF2IRD2 GTF3A GTF3C2 GTF3C4 GTPBP2 GTSE1 GTSF1 GUCY1B1 GUCY1B2 GUF1 GUSB GXYLT2 GYG1 GYG2 GZF1
GZMA GZMM H1-0 H1-2 H15073 H16725 H23551 H2AC19 H2AC25 H2AC6 H2AZ1 H2AZ2 H2BC12 H2BC21 H2BC6 H2BC7 H3-3B H3C10 H3P6 H41167 H4C11 H4C3 H4C8 H67156 H88339
H98113 HACD1 HACD3 HADH HADHA HADHB HAGH HAPLN1 HARS2 HAS2 HAS3 HAUS8 HBEGF HBP1 HBS1L HCCS HCFC1 HCFC1R1 HCFC2 HCG18 HCG27 HCG2P7 HCN3 HDAC1 HDAC5
HDAC6 HDAC9 HDHD2 HEATR1 HEATR5A HEATR5B HEBP1 HECA HECTD1 HECTD3 HECTD4 HELB HELZ HERC4 HERC5 HERC6 HERPUD1 HEXA HEXIM1 HEY1 HFE HGFAC HGSNAT HHAT HIBADH
HIBCH HIC1 HIC2 HIF3A HIGD1A HIGD2A HIKESHI HINT1 HINT2 HINT3 HIP1 HIPK1 HIPK2 HIRA HIVEP1 HIVEP3 HJURP HKDC1 HLA-DPA1 HLA-F HLA-G HMG20A HMG20B HMGA1 HMGB1
HMGB3 HMGCL HMGCR HMGCS1 HMGN1 HMGN2 HMGN2P46 HMGN3 HMGN4 HMGXB3 HMGXB4 HMX2 HNMT HNRNPA0 HNRNPA1 HNRNPA1P10 HNRNPA1P33 HNRNPA2B1 HNRNPA3 HNRNPC HNRNPD HNRNPDL HNRNPH1 HNRNPH2 HNRNPH3
HNRNPL HNRNPLL HNRNPM HNRNPR HNRNPU HNRNPUL2 HOMER1 HOOK1 HOXA6 HOXB13 HOXB3 HOXB6 HOXB7 HOXC13 HOXC4 HOXD-AS2 HOXD10 HOXD13 HPRT1 HPS4 HPS5 HRH1 HROB HS1BP3 HS2ST1
HS3ST3A1 HS6ST2 HSBP1 HSD17B6 HSDL2 HSP90AB1 HSP90B1 HSPA4 HSPA8 HSPA9 HSPB8 HSPE1 HTATIP2 HTATSF1 HTR1D HTR7P1 HTRA1 HUWE1 HYCC1 HYI HYLS1 HYMAI HYOU1 IAH1 ICA1
ICAM1 ICAM2 ICE2 ICMT ID1 ID2 ID4 IDE IDH1 IDH3A IDH3B IDH3G IDS IDUA IER2 IER3IP1 IFFO1 IFI16 IFI27 IFI27L1 IFI27L2 IFI44 IFI44L IFI6 IFIH1
IFIT2 IFIT3 IFITM1 IFITM2 IFITM3 IFNAR1 IFNGR1 IFRD2 IFT22 IFT27 IFT43 IFT54 IFT56 IFT57 IFT80 IFT81 IGDCC4 IGF1 IGF1R IGF2BP1 IGF2R IGFBP1 IGFBP2 IGFBP3 IGFBP6
IGFBP7 IGFN1 IGHG1 IGHM IGHV1-69 IGHV3-23 IGKC IGLV1-40 IGSF5 IHH IK IKBIP IKBKE IKZF1 IKZF4 IL13RA1 IL13RA2 IL17D IL17RD IL18BP IL1R1 IL1RAP IL21R IL21R-AS1 IL2RB
IL31RA IL36R IL4I1 IL4R IL5RA IL6 IL6R IL6ST IL7R ILF3 ILKAP ILRUN IMMP1L IMMP2L IMMT IMP3 IMPACT IMPDH2 INAVA INCENP INF2 ING1 ING4 INHBA INHBE
INIP INO80B INO80D INPP4B INPP5F INSIG1 INSR INTS10 INTS13 INTS3 INTS6 INTS7 INTS9 INTU IP6K3 IPO4 IPO7 IPO8 IPO9 IQCF1 IQCN IQGAP1 IQGAP2 IQGAP3 IRAG1
IRAK1 IRAK1BP1 IRAK2 IRAK4 IREB2 IRF2BP2 IRF4 IRF9 IRGQ IRS1 IRS2 IRX1 IRX4 ISCU ISG15 ISG20 ISL1 ISM1 ISM2 ISOC1 ISY1 ITCH ITFG1 ITGA1 ITGA11
ITGA3 ITGA4 ITGA5 ITGA6 ITGA9 ITGAV ITGB1 ITGB3 ITGB5 ITGB6 ITGB8 ITGBL1 ITM2C ITPKB ITPR1 ITPR2 ITPR3 ITPRID2 ITPRIP ITPRIPL2 ITSN2 IVD IVNS1ABP JAG1 JAG2
JAGN1 JAM2 JAM3 JARID2 JAZF1 JCAD JDP2 JKAMP JMJD1C JMJD4 JMY JOSD1 JPH2 JPT1 JUN JUNB JUND KANK4 KANSL3 KARS1 KAT6B KAT8 KATNA1 KATNBL1 KATNIP
KBTBD2 KBTBD3 KBTBD4 KBTBD8 KCNA10 KCNA2 KCNB1 KCNC4 KCNG1 KCNJ12 KCNJ16 KCNJ8 KCNK1 KCNK5 KCNK6 KCNMA1 KCNN3 KCNN4 KCNQ2 KCNQ5 KCNT2 KCNV1 KCP KCTD1 KCTD10
KCTD12 KCTD13 KCTD14 KCTD15 KCTD2 KCTD20 KCTD7 KDELR2 KDM2A KDM2B KDM4B KDM4C KDM4D KDM5A KDM5D KDSR KGD4 KHDC4 KHDRBS1 KIAA0232 KIAA0319L KIAA1143 KIAA1191 KIAA1217 KIAA1549
KIAA1549L KIAA1656 KIAA1659 KIAA1958 KIAA2013 KICS2 KIDINS220 KIF11 KIF13B KIF1A KIF1B KIF1C KIF22 KIF23 KIF24 KIF25 KIF2C KIF3B KIF4A KIF5B KIF5C KIFC3 KIR2DS5 KIRREL1 KIRREL3
KISS1R KITLG KIZ KLC1 KLF11 KLF12 KLF15 KLF2 KLF3 KLF6 KLF7 KLF8 KLHDC10 KLHDC2 KLHL12 KLHL13 KLHL14 KLHL2 KLHL20 KLHL22 KLHL24 KLHL26 KLHL27 KLHL28 KLHL29
KLHL34 KLHL5 KLHL7 KLHL8 KLK12 KLK3 KMT2A KMT2B KMT2D KMT2E KMT5A KMT5B KNL1 KNOP1 KNSTRN KNTC1 KPNA3 KPNA4 KRAS KRCC1 KRI1 KRR1 KRT10 KRT12 KRT17
KRT222 KRT7 KRT71 KRT8 KRT80 KRT83 KRTAP13-1 KRTAP3-3 KRTCAP2 KSR1 KSR2 KTN1 KYAT3 L1CAM L2HGDH L3MBTL3 LACTB LAMA1 LAMA2 LAMA3 LAMA4 LAMB2 LAMB3 LAMC1 LAMP1
LAMP2 LAMTOR1 LAMTOR3 LAMTOR4 LAMTOR5 LANCL1 LAP3 LAPTM5 LARGE1 LARP1 LARP1B LARP7 LARS1 LBR LCLAT1 LCMT1 LCN2 LCP1 LDAH LDLR LDLRAD4 LDLRAD4-AS1 LDLRAP1 LDOC1 LEF1
LEFTY1 LEMD1 LEMD2 LEPROT LEPROTL1 LETM1 LFNG LGALS8 LGALS8-AS1 LGALSL LGMN LHFPL2 LHFPL3-AS1 LHFPL4 LHFPL6 LHX8 LIAS LIAT1 LIF LIFR LIMCH1 LIMD1 LIMK1 LIMK2 LIMS1
LIN28B LIN52 LIN7C LINC-PINT LINC00308 LINC00326 LINC00339 LINC00342 LINC00343 LINC00470 LINC00472 LINC00540 LINC00555 LINC00598 LINC00622 LINC00663 LINC00667 LINC00674 LINC00689 LINC00839 LINC00942 LINC01122 LINC01138 LINC02249 LINC02907
LIPG LIX1L LLPH LMAN2L LMBRD2 LMF1 LMF2 LMLN LMNA LMNB1 LMO3 LMO4 LMO7 LMTK2 LNPEP LOC100093631 LOC100128079 LOC100128594 LOC100129268 LOC100129436 LOC100130051 LOC100130111 LOC100130357 LOC100130741 LOC100132707
LOC100132832 LOC100132884 LOC100133039 LOC100133089 LOC100133612 LOC100133660 LOC100134445 LOC100240735 LOC100271836 LOC100271840 LOC100286921 LOC100287911 LOC100287927 LOC100288142 LOC100288693 LOC100288778 LOC100289297 LOC100289610 LOC100290036 LOC100290070 LOC100294341 LOC100505490 LOC100505608 LOC100505633 LOC100505679
LOC100505728 LOC100505759 LOC100505937 LOC100506002 LOC100506033 LOC100506090 LOC100506100 LOC100506154 LOC100506216 LOC100506233 LOC100506266 LOC100506360 LOC100506470 LOC100506834 LOC100506848 LOC100506995 LOC100507005 LOC100507009 LOC100507117 LOC100507140 LOC100507153 LOC100507173 LOC100507448 LOC100507495 LOC100507560
LOC100507620 LOC100507625 LOC100507773 LOC100509359 LOC100509694 LOC100510451 LOC100510581 LOC100527964 LOC100652772 LOC100859930 LOC115110 LOC145757 LOC147004 LOC151760 LOC202025 LOC254057 LOC254099 LOC283070 LOC283112 LOC283278 LOC283357 LOC283485 LOC283508 LOC283745 LOC283788
LOC284009 LOC284513 LOC285300 LOC285628 LOC285972 LOC340085 LOC389023 LOC389834 LOC389906 LOC399491 LOC400027 LOC400464 LOC401397 LOC441259 LOC442075 LOC493754 LOC550643 LOC642846 LOC643733 LOC643792 LOC644172 LOC645261 LOC645321 LOC646736 LOC646903
LOC647070 LOC648556 LOC654342 LOC654433 LOC727820 LOC728543 LOC729162 LOC730101 LOC81691 LOC90784 LONP2 LONRF3 LOX LOXL2 LOXL3 LPAR2 LPAR3 LPAR5 LPCAT1 LPCAT4 LPGAT1 LPIN1 LPL LPP LPXN
LRATD2 LRBA LRCH1 LRCH2 LRCH3 LRFN3 LRFN4 LRIG1 LRIG2 LRP11 LRP12 LRP4 LRP5 LRP5L LRP6 LRP8 LRPAP1 LRPPRC LRRC15 LRRC17 LRRC31 LRRC37A2 LRRC37A3 LRRC40 LRRC41
LRRC47 LRRC49 LRRC58 LRRC59 LRRC66 LRRC8A LRRC8C LRRC8D LRRC8E LRRFIP1 LRRN2 LSAMP LSM11 LSM14A LSM2 LSM5 LSM7 LST1 LTAP1 LTB4R LTBP1 LTBP2 LTBP3 LTBP4 LTN1
LTV1 LUC7L2 LUC7L3 LUZP1 LUZP6 LY6E LY6K LY75 LYAR LYPD3 LYPLA2 LYPLAL1 LYRM2 LYRM7 LYSET LYSMD3 LYZL4 LZTS2 M31157 M6PR MACC1 MACF1 MACO1 MACROD1 MACROD2
MACROH2A1 MAD2L2 MADD MAEA MAF MAFK MAGEA11 MAGEA12 MAGEA2B MAGEA3 MAGEA6 MAGEB2 MAGEC1 MAGED1 MAGED2 MAGEF1 MAGOH MAGT1 MAL2 MALAT1 MAMDC2 MAMDC4 MAML2 MAML3 MAN1B1
MAN2A1 MAN2A2 MAN2B2 MAN2C1 MANBA MANEA MANEAL MANF MAOA MAP1B MAP1LC3B MAP2 MAP2K2 MAP2K5 MAP2K7 MAP3K12 MAP3K13 MAP3K14 MAP3K20 MAP3K4 MAP3K8 MAP4K4 MAP4K5 MAP6D1 MAP7
MAP7D1 MAP7D2 MAP9 MAPK1 MAPK12 MAPK14 MAPK1IP1L MAPK6 MAPK8 MAPKAPK3 MAPKBP1 MAPRE1 MAPRE2 MAPT MARCHF3 MARCHF4 MARCHF5 MARCHF6 MARCHF8 MARCKS MARCKSL1 MARF1 MARK1 MARS1 MAST2
MAST4 MAT2A MAT2B MATN2 MATN3 MATR3 MAVS MAX MBD1 MBD2 MBD4 MBD6 MBLAC2 MBNL1 MBNL2 MBNL3 MBOAT1 MBOAT2 MBOAT7 MBTD1 MBTPS2 MC1R MCAM MCC MCCC1
MCCC2 MCL1 MCM2 MCM3 MCM3AP MCM3AP-AS1 MCM4 MCM6 MCMBP MCOLN1 MCOLN3 MCTP2 MCTS1 MDFIC MDGA1 MDH1 MDH2 MDK ME1 ME3 MECOM MED12 MED13 MED13L MED14
MED15 MED16 MED17 MED20 MED27 MED29 MED31 MED4 MED7 MEF2A MEF2C MEG3 MEGF10 MEGF8 MEIOC MEIS2 MEIS3 MELTF MELTF-AS1 MEN1 MEST MET METAP2 METRNL METTL13
METTL17 METTL25B METTL2A METTL2B METTL3 METTL9 MEX3D MFAP5 MFF MFGE8 MFN2 MFSD11 MFSD12 MFSD2A MFSD8 MGAT1 MGAT2 MGAT4A MGAT4B MGAT5B MGC12488 MGC12916 MGC24103 MGC2752 MGC2889
MGC70870 MGLL MGP MGST1 MIA MIA3 MIB1 MICA MICAL1 MICAL2 MICALL1 MICALL2 MICB MICOS10 MICOS13 MICU1 MID1 MIEF1 MIER3 MIF MIIP MIMS2 MINK1 MINPP1 MIPOL1
MIR100HG MIR101-1 MIR155HG MIR17HG MIR21 MIR23AHG MIR503 MIR503HG MIR600HG MIRLET7BHG MIS12 MIS18BP1 MKKS MKLN1 MKX MLF1 MLKL MLLT11 MLLT3 MLLT6 MLPH MMAB MMADHC MMP11 MMP14
MMP16 MMP2 MMP24 MMP3 MMP7 MMS19 MMUT MN1 MNS1 MOAP1 MOB1A MOB3B MOB4 MON1A MON1B MON2 MORF4L1 MORF4L2 MORN4 MOSMO MOSPD2 MOSPD3 MOXD1 MPC1 MPC2
MPDZ MPHOSPH8 MPHOSPH9 MPLKIP MPP7 MPPED2 MPRIP MPZL1 MPZL2 MPZL3 MRAS MRC2 MREG MRFAP1 MRFAP1L1 MRI1 MROH1 MRPL10 MRPL11 MRPL16 MRPL18 MRPL19 MRPL28 MRPL30 MRPL32
MRPL37 MRPL4 MRPL41 MRPL42 MRPL47 MRPL48 MRPL49 MRPL51 MRPL57 MRPL58 MRPS10 MRPS12 MRPS18B MRPS2 MRPS22 MRPS23 MRPS26 MRPS28 MRPS30 MRPS33 MRPS34 MRPS35 MRS2 MRTFA MRTFB
MS4A12 MSANTD4 MSH2 MSH3 MSH6 MSI2 MSL1 MSL2 MSLN MSMO1 MSRB1 MSRB2 MSRB3 MSTO1 MSX1 MSX2 MT1F MTA3 MTBP MTCH2 MTCL1 MTCL2 MTCP1 MTDH MTERF4
MTF2 MTHFD1 MTHFD1L MTHFD2 MTHFD2L MTMR1 MTMR10 MTMR11 MTMR14 MTMR4 MTMR6 MTMR9 MTMR9LP MTO1 MTPAP MTREX MTRF1 MTRFR MTSS2 MTUS1 MTX3 MUC12 MUC20 MUL1 MUM1
MUS81 MVP MX2 MXD4 MXRA5 MXRA7 MYADM MYBL1 MYC MYCBP MYCBP2 MYEF2 MYH9 MYL12B MYL6 MYL6B MYL9 MYNN MYO10 MYO19 MYO1B MYO1C MYO5B MYO5C MYOF
MYOZ3 MYRF MYSM1 MZT1 MZT2B N21475 N29716 N33393 N36400 N45228 N4BP2L1 N4BP2L2 N50714 N72610 N78412 N90870 N95440 NAA11 NAA25 NAA30 NAA38 NAA40 NAA50 NAA60 NAB1
NAB2 NABP1 NACA NACAD NACC2 NADK NADSYN1 NAG18 NAGA NAGPA NAMPT NAP1L1 NAP1L2 NAP1L3 NAP1L4 NAPA NAPEPLD NAPG NARS1 NASP NAT10 NAT9 NAV1 NAV2 NAV3
NAXD NBL1 NBPF10 NBPF8 NBR1 NCAM1 NCBP2 NCBP3 NCEH1 NCKAP1 NCKAP1L NCLN NCOA2 NCOA7 NCR2 NCS1 NDE1 NDFIP1 NDFIP2 NDN NDRG3 NDST1 NDUFA1 NDUFA11 NDUFA12
NDUFA13 NDUFA2 NDUFA3 NDUFA5 NDUFA6 NDUFA8 NDUFAB1 NDUFAF2 NDUFAF4 NDUFAF8 NDUFB1 NDUFB10 NDUFB11 NDUFB2 NDUFB4 NDUFB5 NDUFB8 NDUFC2 NDUFS1 NDUFS2 NDUFS3 NDUFS4 NDUFS6 NDUFS8 NDUFV1
NEAT1 NEB NECAP2 NECTIN3 NEDD8 NEDD9 NEFL NEGR1 NEK10 NEK2 NEK4 NEK6 NEK7 NEK9 NEMP1 NENF NEO1 NET1 NETO2 NEURL4 NF1 NFASC NFAT5 NFATC1 NFATC2IP
NFATC3 NFE2L1 NFE2L2 NFE2L3 NFIA NFIB NFKB2 NFKBID NFS1 NFU1 NFYA NFYB NFYC NGRN NHLRC2 NHLRC3 NHP2 NHS NIBAN2 NICOL1 NID1 NID2 NIF3L1 NIFK NIN
NIPAL2 NIPAL3 NIPSNAP1 NIPSNAP2 NIT1 NKAPD1 NKAPL NKTR NLGN1 NLGN2 NLGN4X NLN NLRP1 NMD3 NME7 NMI NMNAT2 NMRAL1 NMRAL2P NMRK1 NNMT NNT NOAZFP NOC3L NOD1
NOL10 NOL11 NOL12 NOLC1 NOMO3 NONO NOP2 NOP53 NOP56 NORAD NOS3 NOSIP NOTCH1 NOTCH2 NOTCH2NLA NOX4 NOXRED1 NPAS2 NPC1 NPEPL1 NPFF NPHP4 NPIPA1 NPIPB15 NPIPB3
NPIPB5 NPM1 NPPA NPR2 NPTXR NR2C2 NR2F1 NR2F1-AS1 NR2F2 NR3C1 NRAS NRCAM NRDC NREP NRG1 NRG2 NRK NRP1 NRP2 NSA2 NSD2 NSD3 NSDHL NSF NSL1
NSMAF NSMCE1 NSMCE4A NSUN3 NSUN4 NSUN5P1 NT5C2 NT5DC1 NT5DC2 NT5E NTAN1 NTM NTN1 NTPCR NUAK2 NUB1 NUBP1 NUCB1 NUCB2 NUCKS1 NUDC NUDCD2 NUDCD3 NUDT11 NUDT15
NUDT16 NUDT2 NUDT21 NUDT3 NUDT4 NUDT4B NUDT5 NUFIP1 NUFIP2 NUMA1 NUMB NUP133 NUP188 NUP210 NUP35 NUP50 NUP58 NUP62 NUSAP1 NUTM2A-AS1 NXF2 NXF2B NXPE3 OAS1 OASL
OAZ1 OAZ2 OBSL1 OCRL ODF2 ODF2L OGA OGDH OGFOD2 OGFOD3 OGFR OGT OIP5-AS1 OLA1 OLFM1 OLFM4 OLFML2A OLFML3 OMA1 OPA1 OPCML OPN3 OPTN OR2A9P OR8D2
ORAI1 ORAI2 ORMDL1 ORMDL3 OS9 OSBP OSBPL10 OSBPL1A OSBPL3 OSBPL8 OSER1 OSMR OST4 OSTC OSTM1 OTOGL OTP OTUB1 OTUD3 OTUD7B OVOL2 OXA1L OXCT1 OXR1 OXSR1
P2RX4 P2RX5 P3H1 P3H3 P3H4 P4HA1 P4HA3 P4HB P4HTM PABIR2 PABPN1 PACC1 PACS2 PACSIN2 PADI2 PAFAH1B1 PAFAH1B2 PAG1 PAGE1 PAGE4 PAGR1 PAICS PAIP1 PAIP2 PAIP2B
PAK1 PAK2 PALLD PALM2AKAP2 PAM PAM16 PAN3 PANK1 PANK2 PANK3 PANX1 PAPLN PAPOLA PAPOLB PAPOLG PAPPA PAPSS1 PAQR4 PAQR7 PAQR8 PAQR9 PARD3 PARD6G-AS1 PARP1 PARP11
PARP14 PARP6 PARP8 PARP9 PARPBP PARVA PASK PATJ PATL1 PAWR PAX8 PAX9 PBDC1 PBLD PBRM1 PBX1 PBX2 PCBP1 PCBP1-AS1 PCBP2 PCDH10 PCDH17 PCDH7 PCDH8 PCDHA1
PCDHA6 PCDHB13 PCDHB14 PCDHB16 PCDHB17P PCDHB4 PCDHB5 PCDHB6 PCDHB7 PCDHB8 PCDHGA1 PCED1A PCGF3 PCGF5 PCID2 PCIF1 PCK2 PCLAF PCM1 PCMTD1 PCMTD2 PCNA PCNP PCNT PCNX1
PCOLCE2 PCP4 PCSK1 PCSK1N PCSK5 PCSK6 PCSK7 PCSK9 PCTP PCYOX1 PCYOX1L PCYT1A PDAP1 PDCD10 PDCD11 PDCD1LG2 PDCD4 PDCD5 PDCD6IP PDCD7 PDCL PDE12 PDE1C PDE3A PDE4B
PDE4D PDE4DIP PDE5A PDE6D PDE7A PDE7B PDGFA PDHA1 PDHA2 PDHB PDHX PDIA2 PDIA3 PDIA4 PDIA5 PDIA6 PDK2 PDK3 PDK4 PDLIM4 PDLIM5 PDLIM7 PDP1 PDP2 PDPN
